Set: Perturb_7853_KD_CCNF_SRP212181
Species: Homo sapiens
Database: Harmonizome dataset PerturbAtlas Signatures of Differentially Expressed Genes for Gene Perturbations
Description: KD perturbation targeting CCNF in HeLa cell line (Study accession: SRP212181) (PerturbAtlas)
Set type: gene perturbation
Association: gene-gene perturbation associations by differential expression of gene A following perturbation of gene B
Measurement: gene expression by RNA-seq

Increased expression (34):
CLCC1, DIS3, MATCAP2, LCORL, TRIM59, MYH11, EXOSC9, CIMIP2A, ITFG2, GTPBP1, NT5DC4, CCDC107, GNB3, ABI2, HNRNPU, CDC23, IL18BP, RBBP4, KIF7, COG8, TMPO, RPS28, PDZD11, PLLP, KRR1,
POLDIP2, PRICKLE3, SNX32, INTS8, PTMS, UTP23, GTPBP2, ZFYVE16, GFAP

Decreased expression (74):
MALSU1, SRR, PKMYT1, SARM1, DNASE1, KRT8, CSNK1D, LTO1, TTI2, TSPAN31, SLC7A6OS, ERCC1, MRNIP, SAMD11, ALG1, ARL10, ZNF771, LRRC75A, ZNHIT3, AJM1, ATP8B4, SNAP47, THAP3, IFT22, CFAP73,
CEBPZOS, DCAF13, SNX22, CCDC73, LSMEM2, ARSG, TRMT112, NR2C2, RABL6, H4C9, MYO19, RPAIN, CEP295, FBXO11, CRYBG3, MFSD11, SH3PXD2A, LOC122455342, PIGL, LHFPL5, UBE2A, PMPCB, KLC1, NUP88, FANCA,
BASP1, EIF2B1, ZNF593OS, CIAO3, SPNS2, GLT8D1, SYNC, SPG11, PHYKPL, DNAH11, ENDOG, STUB1, PIAS1, PDZD7, ASB6, NOX1, B9D1, RHOF, CD74, CALHM2, CNP, GGCX, FAM81A, FKRP
